# CPC006 SW948 6H-gemcitabine-0.08

Organism: Homo sapiens
Source: Enrichr library LINCS L1000 Chem Pert
Set type: genes differentially expressed after treatment with a drug or compound
Resource: https://clue.io/

Up-regulated or higher (86):
ADRA2A ADRA2B AHCYL2 ANK2 APOF ARHGAP19 ARHGAP22 ARTN ATG12 ATN1 ATP6V0A1 ATP6V0A2 AURKA BAG3 BEST2 BTK CACNA1G CCND2 CD36 CD44 CDC45 CDK18 CDO1 CDV3 CEP290
CRELD2 CSK CXCR4 DDX17 DPT ERG FBXO7 FGFR4 GABRP GCAT GRB7 GYG2 HIF1A HMGA2 IL6ST INO80B KCNK5 KIF15 LOC100508797 MAP2K2 MAP4K5 MIIP MMP1 NEU2 NPTN
NRTN NRXN2 OR2J3 ORC1 OSBPL7 PDE4DIP PDLIM4 PKP3 PLP1 PLPBP PLS3 PLXDC1 PLXNB1 PNOC POP5 PPP1R9A PRPF18 PTMA REX1BD RFX1 RGS2 SGF29 SIGLEC8 SLC22A1 SLC30A10
SNX7 SPICE1 SPN SPPL2B SQLE SRGN TALDO1 TANC2 TCF3 TM4SF1 XK

Down-regulated or lower (68):
- ABCF3 (ATP binding cassette subfamily F member 3)
- ADISSP (adipose secreted signaling protein)
- ADM (adrenomedullin)
- AP1M2 (adaptor related protein complex 1 subunit mu 2)
- AP3S2 (adaptor related protein complex 3 subunit sigma 2)
- APMAP (adipocyte plasma membrane associated protein)
- AQP1 (aquaporin 1 (Colton blood group))
- ARHGAP33 (Rho GTPase activating protein 33)
- ASGR2 (asialoglycoprotein receptor 2)
- ASIC3 (acid sensing ion channel subunit 3)
- ATP6V0A2 (ATPase H+ transporting V0 subunit a2)
- AVIL (advillin)
- BAD (BCL2 associated agonist of cell death)
- BCR (BCR activator of RhoGEF and GTPase)
- BLTP1 (bridge-like lipid transfer protein family member 1)
- BMP1 (bone morphogenetic protein 1)
- BNC2 (basonuclin zinc finger protein 2)
- CCDC33 (coiled-coil domain containing 33)
- CCDC40 (coiled-coil domain 40 molecular ruler complex subunit)
- CCL18 (C-C motif chemokine ligand 18)
- CDC14B (cell division cycle 14B)
- CDKL5 (cyclin dependent kinase like 5)
- CFAP410 (cilia and flagella associated protein 410)
- CHKA (choline kinase alpha)
- CLDN18 (claudin 18)
- CLEC7A (C-type lectin domain containing 7A)
- CNNM1 (cyclin and CBS domain divalent metal cation transport mediator 1)
- CNTNAP1 (contactin associated protein 1)
- COPS2 (COP9 signalosome subunit 2)
- CTTN (cortactin)
- DAXX (death domain associated protein)
- DCP1A (decapping mRNA 1A)
- DCPS (decapping enzyme, scavenger)
- DIPK2B (divergent protein kinase domain 2B)
- DPT (dermatopontin)
- EGLN2 (egl-9 family hypoxia inducible factor 2)
- EIF5A (eukaryotic translation initiation factor 5A)
- ENPP1 (ectonucleotide pyrophosphatase/phosphodiesterase 1)
- ENTPD1 (ectonucleoside triphosphate diphosphohydrolase 1)
- ESRP2 (epithelial splicing regulatory protein 2)
- ESRRA (estrogen related receptor alpha)
- FASTKD5 (FASTK mitochondrial RNA regulator 5)
- GINS2 (GINS complex subunit 2)
- GLUL (glutamate-ammonia ligase)
- GMDS (GDP-mannose 4,6-dehydratase)
- GOLGA1 (golgin A1)
- GOLPH3L (golgi phosphoprotein 3 like)
- GRB10 (growth factor receptor bound protein 10)
- GSTZ1 (glutathione S-transferase zeta 1)
- HBB (hemoglobin subunit beta)
- HCN2 (hyperpolarization activated cyclic nucleotide gated potassium and sodium channel 2)
- HLA-DRA (major histocompatibility complex, class II, DR alpha)
- HMOX1 (heme oxygenase 1)
- HNRNPL (heterogeneous nuclear ribonucleoprotein L)
- HOOK1 (hook microtubule tethering protein 1)
- IFRD2 (interferon related developmental regulator 2)
- IGF2BP2 (insulin like growth factor 2 mRNA binding protein 2)
- PRDM16 (PR/SET domain 16)
- RAB3A (RAB3A, member RAS oncogene family)
- RPAIN (RPA interacting protein)
- SH3BP5 (SH3 domain binding protein 5)
- SOX11 (SRY-box transcription factor 11)
- SOX4 (SRY-box transcription factor 4)
- TMEM230 (transmembrane protein 230)
- TNIP1 (TNFAIP3 interacting protein 1)
- UBE3B (ubiquitin protein ligase E3B)
- ZBED8 (zinc finger BED-type containing 8)
- ZMYM2 (zinc finger MYM-type containing 2)
